Organism: Homo sapiens
Source: Enrichr library LINCS L1000 Chem Pert
Set type: genes differentially expressed after treatment with a drug or compound
Resource: https://clue.io/

Up-regulated or higher (141):
KCNJ5, OAT, KCNK15, INF2, TAX1BP1, LMO4, PPFIBP2, ABCC5, MMP2, NPRL3, SPINK2, ARHGEF10, ABCB6, PUS7L, REEP4, CCND2, SLC19A4P, TJAP1, COPS7B, PPIA, KRT5, SYNRG, OASL, IL6ST, BNIP3,
CAD, CHMP4A, DCAF11, P2RY13, KCNS1, ARF6, TAPBPL, TGM1, TGM2, QPCT, GTPBP8, MVB12B, CCND1, CETN1, NSUN5, RBCK1, DNMT1, VAMP1, NOX1, MEAK7, NRXN2, BICD2, PRKX, CLCNKB, PPP6R1,
TM6SF1, ATP2C1, KAZN, SOS2, GFUS, MOG, PRDM2, SERPINB13, SFRP1, CYP2C9, ATN1, PGAP3, SNX11, MRM2, RREB1, ARHGEF3, HACL2, RPA1, DICER1, PTMA, RELB, KATNA1, FBXO24, WNT7A, SOX11,
MACF1, ITGB1BP1, IDH3A, FBXO9, ALMS1, ADCY9, NCK1, ITGA8, CD8B, PPP2R5C, NUDT9, IGHM, COMMD8, MPP3, PRX, KDM4A, NR0B2, TBX10, ITSN2, KCNMA1, PID1, WSB2, TCTN1, HTR5A, AGPAT3,
HS3ST3A1, CACYBP, TRPM3, CD36, PPP1R14B, ZNF329, NPHS1, MAMLD1, NPEPL1, AGL, RBKS, XIST, PLPBP, YRDC, TOMM34, SFI1, TM9SF1, IL15, JAG2, EIF3A, ABI2, NASP, KRT31, ALDH1L1, FLNA,
MSX1, STK38, APMAP, MDN1, P2RY2, PKLR, IGHMBP2, SYT11, NR4A3, TIMP3, KCND3, RNF167, GATA1, ITCH, EDA2R, BTN3A3

Down-regulated or lower (67):
- EHMT1 (euchromatic histone lysine methyltransferase 1)
- HFE (homeostatic iron regulator)
- KDR (kinase insert domain receptor)
- PLXND1 (plexin D1)
- CROCC (ciliary rootlet coiled-coil, rootletin)
- ART3 (ADP-ribosyltransferase 3 (inactive))
- CASP10 (caspase 10)
- CHD7 (chromodomain helicase DNA binding protein 7)
- PRKACA (protein kinase cAMP-activated catalytic subunit alpha)
- SPP1 (secreted phosphoprotein 1)
- ARHGAP25 (Rho GTPase activating protein 25)
- FSTL3 (follistatin like 3)
- AVEN (apoptosis and caspase activation inhibitor)
- CENPS (centromere protein S)
- ACSL5 (acyl-CoA synthetase long chain family member 5)
- ADGRB3 (adhesion G protein-coupled receptor B3)
- GRB14 (growth factor receptor bound protein 14)
- CPNE3 (copine 3)
- ALDH6A1 (aldehyde dehydrogenase 6 family member A1)
- CPNE6 (copine 6)
- YJU2 (YJU2 splicing factor homolog)
- PRB1 (proline rich protein BstNI subfamily 1)
- DHRS2 (dehydrogenase/reductase 2)
- CDV3 (CDV3 homolog)
- QTMAN (queuosine-tRNA mannosyltransferase)
- EVA1B (eva-1 homolog B)
- EN1 (engrailed homeobox 1)
- ARHGAP35 (Rho GTPase activating protein 35)
- BCR (BCR activator of RhoGEF and GTPase)
- CDH2 (cadherin 2)
- CRLF2 (cytokine receptor like factor 2)
- MAST2 (microtubule associated serine/threonine kinase 2)
- SBSPON (somatomedin B and thrombospondin type 1 domain containing)
- CMPK1 (cytidine/uridine monophosphate kinase 1)
- CFLAR (CASP8 and FADD like apoptosis regulator)
- CACNB1 (calcium voltage-gated channel auxiliary subunit beta 1)
- EHD1 (EH domain containing 1)
- B4GALT7 (beta-1,4-galactosyltransferase 7)
- LINC00574 (long independently transcribed non-coding RNA 574)
- ATXN7L1 (ataxin 7 like 1)
- FGFR2 (fibroblast growth factor receptor 2)
- GOLGB1 (golgin B1)
- MFNG (MFNG O-fucosylpeptide 3-beta-N-acetylglucosaminyltransferase)
- H4C4 (H4 clustered histone 4)
- BEX4 (brain expressed X-linked 4)
- JADE2 (jade family PHD finger 2)
- CD47 (CD47 molecule)
- AKR1C1 (aldo-keto reductase family 1 member C1)
- ICAM1 (intercellular adhesion molecule 1)
- ATG3 (autophagy related 3)
- CDK1 (cyclin dependent kinase 1)
- REX1BD (required for excision 1-B domain containing)
- BTC (betacellulin)
- NALF2 (NALCN channel auxiliary factor 2)
- ESS2 (ess-2 spliceosome associated protein)
- GH1 (growth hormone 1)
- DNAJC9 (DnaJ heat shock protein family (Hsp40) member C9)
- CHKA (choline kinase alpha)
- FEV (FEV transcription factor, ETS family member)
- PLEKHJ1 (pleckstrin homology domain containing J1)
- NIPSNAP1 (nipsnap homolog 1)
- BCLAF1 (BCL2 associated transcription factor 1)
- CCL5 (C-C motif chemokine ligand 5)
- RETREG2 (reticulophagy regulator family member 2)
- GABRA4 (gamma-aminobutyric acid type A receptor subunit alpha4)
- FAM163A (family with sequence similarity 163 member A)
- BABAM2 (BRISC and BRCA1 A complex member 2)

Gene set: CPC003 VCAP 24H-ethyl-beta-carboline-3-carboxylate-10.0
